Organism: Homo sapiens
Source: Harmonizome dataset CMAP Signatures of Differentially Expressed Genes for Small Molecules
Set type: small molecule perturbation
Association: gene-small molecule associations by differential expression of gene following small molecule perturbation
Measurement: gene expression by microarray

Increased expression (98):
RGL1, ACSF2, NES, LIMA1, SHFL, SERPINB9, KIF5C, AHNAK2, EPHB2, ASAP3, PIK3CD, BAIAP3, FAM13A, ZCCHC24, FYN, SELENOP, MARK4, DPYSL4, DUSP10, ADD3, GEM, BTN3A1, CDK5R2, TBXA2R, MXI1,
ZNF204P, UPK3A, PAIP2B, TUFT1, PSMB9, SIRT4, NXN, MPP2, STXBP1, HLA-DQB1, ARMCX2, WDR47, DNAI7, STON1, CYLD, PKNOX2, NPC1, MAOA, SYNE3, MAST3, DHRS2, NUDT11, RPL3L, OLFML2A, MAP1B,
SERPINI1, CRISPLD2, RAB40B, CDKN2D, ADM, ZNF10, GLDC, GTF2B, TMPRSS4, SLC30A3, FKBP1B, SRGAP3, MAPRE2, CDKN1C, EPOR, DNAJC12, PRPH, PPP2R5B, EFNB3, MMD, EFNA3, HSPA12A, CYP46A1, ST6GAL1, GLRX,
SAT1, CACNA1G, CORO1A, ACSBG1, CLGN, RASGRP2, HOXA1, CALD1, SLC17A7, RAI2, HEY1, GRK5, ITPR1, FSCN1, DENND3, KCND3, PLAC1, CXADR, RGS2, SYT11, RUNDC3B, ST3GAL5, SH3GL3

Decreased expression (100):
- ZIC1 (Zic family zinc finger 1)
- P2RY6 (pyrimidinergic receptor P2Y6)
- TRIM16 (tripartite motif containing 16)
- CALHM2 (calcium homeostasis modulator family member 2)
- AP5S1 (adaptor related protein complex 5 subunit sigma 1)
- LTBR (lymphotoxin beta receptor)
- SCRN1 (secernin 1)
- COA7 (cytochrome c oxidase assembly factor 7)
- RMND1 (required for meiotic nuclear division 1 homolog)
- DKK1 (dickkopf Wnt signaling pathway inhibitor 1)
- TAF1A (TATA-box binding protein associated factor, RNA polymerase I subunit A)
- SFMBT1 (Scm like with four mbt domains 1)
- IRF2 (interferon regulatory factor 2)
- PTBP2 (polypyrimidine tract binding protein 2)
- PDGFA (platelet derived growth factor subunit A)
- STC2 (stanniocalcin 2)
- SRSF4 (serine and arginine rich splicing factor 4)
- SNHG20 (small nucleolar RNA host gene 20)
- INHBB (inhibin subunit beta B)
- VPS54 (VPS54 subunit of GARP complex)
- SARS2 (seryl-tRNA synthetase 2, mitochondrial)
- TPTE (transmembrane phosphatase with tensin homology)
- TRIB3 (tribbles pseudokinase 3)
- FXN (frataxin)
- LRFN3 (leucine rich repeat and fibronectin type III domain containing 3)
- IRX5 (iroquois homeobox 5)
- YAP1 (Yes1 associated transcriptional regulator)
- METTL4 (methyltransferase 4, N6-adenosine)
- BCAR3 (BCAR3 adaptor protein, NSP family member)
- GPHN (gephyrin)
- LUC7L2 (LUC7 like 2, pre-mRNA splicing factor)
- FAIM (Fas apoptotic inhibitory molecule)
- TCERG1 (transcription elongation regulator 1)
- AMIGO2 (adhesion molecule with Ig like domain 2)
- CCND1 (cyclin D1)
- TMEM268 (transmembrane protein 268)
- NRIP1 (nuclear receptor interacting protein 1)
- AKAP8 (A-kinase anchoring protein 8)
- LY6G5C (lymphocyte antigen 6 family member G5C)
- TRIM8 (tripartite motif containing 8)
- BRINP3 (BMP/retinoic acid inducible neural specific 3)
- PLK1 (polo like kinase 1)
- TSKU (tsukushi, small leucine rich proteoglycan)
- MYD88 (MYD88 innate immune signal transduction adaptor)
- RBL1 (RB transcriptional corepressor like 1)
- CDT1 (chromatin licensing and DNA replication factor 1)
- NUAK1 (NUAK family kinase 1)
- HIRIP3 (HIRA interacting protein 3)
- RNF44 (ring finger protein 44)
- ACKR3 (atypical chemokine receptor 3)
- SREK1 (splicing regulatory glutamic acid and lysine rich protein 1)
- GABPB1 (GA binding protein transcription factor subunit beta 1)
- UNKL (unk like zinc finger)
- POGK (pogo transposable element derived with KRAB domain)
- UBXN8 (UBX domain protein 8)
- MSL1 (MSL complex subunit 1)
- NFKB1 (nuclear factor kappa B subunit 1)
- PUS1 (pseudouridine synthase 1)
- CARD8 (caspase recruitment domain family member 8)
- THEM6 (thioesterase superfamily member 6)
- TRPS1 (transcriptional repressor GATA binding 1)
- WARS2 (tryptophanyl tRNA synthetase 2, mitochondrial)
- ADNP (activity dependent neuroprotector homeobox)
- MPDU1 (mannose-P-dolichol utilization defect 1)
- SGCG (sarcoglycan gamma)
- MEPCE (methylphosphate capping enzyme)
- FOXD1 (forkhead box D1)
- SNHG3 (small nucleolar RNA host gene 3)
- PPP4R3B (protein phosphatase 4 regulatory subunit 3B)
- DDX56 (DEAD-box helicase 56)
- RASGRP1 (RAS guanyl releasing protein 1)
- STRN4 (striatin 4)
- DNAJC22 (DnaJ heat shock protein family (Hsp40) member C22)
- TLCD3A (TLC domain containing 3A)
- FAM30A (family with sequence similarity 30 member A)
- XBP1 (X-box binding protein 1)
- TKFC (triokinase and FMN cyclase)
- IRS1 (insulin receptor substrate 1)
- DDX6 (DEAD-box helicase 6)
- USP21 (ubiquitin specific peptidase 21)
- ZNF652 (zinc finger protein 652)
- ST3GAL1 (ST3 beta-galactoside alpha-2,3-sialyltransferase 1)
- KEAP1 (kelch like ECH associated protein 1)
- FJX1 (four-jointed box kinase 1)
- RBM23 (RNA binding motif protein 23)
- VRK2 (VRK serine/threonine kinase 2)
- UCK2 (uridine-cytidine kinase 2)
- BCL2L2 (BCL2 like 2)
- LMNB1 (lamin B1)
- CTDSP1 (CTD small phosphatase 1)
- EGR3 (early growth response 3)
- NSMAF (neutral sphingomyelinase activation associated factor)
- SMG9 (SMG9 nonsense mediated mRNA decay factor)
- COIL (coilin)
- CDC7 (cell division cycle 7)
- TTC17 (tetratricopeptide repeat domain 17)
- PPAN (peter pan homolog)
- BRIX1 (biogenesis of ribosomes BRX1)
- CBFA2T3 (CBFA2/RUNX1 partner transcriptional co-repressor 3)
- SMAGP (small cell adhesion glycoprotein)

Set: trichostatin A-4770
